GSE149075_2_v_5_foxa2_mouse
Mus musculus (genes given as human orthologs), Harmonizome dataset RummaGEO Gene Perturbation Signatures

rna seq wt veh liver age 8 12 weeks vs rna seq foxa2 ko t09 liver age 8 12 weeks (RummaGEO, )

Study: GSE149075
Link: https://rummageo.com/term-search?q=GSE149075
Set type: gene perturbation
Association: gene-gene perturbation associations by differential expression of genes across RNA-seq samples from NCBI GEO
Measurement: gene expression by RNA-seq

Increased expression (106):
- GORASP1 (golgi reassembly stacking protein 1)
- SETDB1 (SET domain bifurcated histone lysine methyltransferase 1)
- ZBTB45 (zinc finger and BTB domain containing 45)
- RNF145 (ring finger protein 145)
- PAPSS2 (3'-phosphoadenosine 5'-phosphosulfate synthase 2)
- BNIPL (BCL2 interacting protein like)
- INMT (indolethylamine N-methyltransferase)
- FAM3C (FAM3 metabolism regulating signaling molecule C)
- MYOCD (myocardin)
- ARF5 (ARF GTPase 5)
- ABCG8 (ATP binding cassette subfamily G member 8)
- INSC (INSC spindle orientation adaptor protein)
- YWHAH (tyrosine 3-monooxygenase/tryptophan 5-monooxygenase activation protein eta)
- PPP1R15B (protein phosphatase 1 regulatory subunit 15B)
- MNT (MAX network transcriptional repressor)
- PAK1IP1 (PAK1 interacting protein 1)
- ALX4 (ALX homeobox 4)
- TOR1B (torsin family 1 member B)
- CYP26A1 (cytochrome P450 family 26 subfamily A member 1)
- LPCAT3 (lysophosphatidylcholine acyltransferase 3)
- MFN2 (mitofusin 2)
- MIEF2 (mitochondrial elongation factor 2)
- MICALL2 (MICAL like 2)
- SLC15A1 (solute carrier family 15 member 1)
- ADAM11 (ADAM metallopeptidase domain 11)
- NMRK1 (nicotinamide riboside kinase 1)
- ZNF703 (zinc finger protein 703)
- GGT6 (gamma-glutamyltransferase 6)
- KNOP1 (lysine rich nucleolar protein 1)
- DENND2D (DENN domain containing 2D)
- ELOVL6 (ELOVL fatty acid elongase 6)
- RUVBL2 (RuvB like AAA ATPase 2)
- FZD4 (frizzled class receptor 4)
- FABP7 (fatty acid binding protein 7)
- GMNN (geminin DNA replication inhibitor)
- GOLIM4 (golgi integral membrane protein 4)
- ANKRD12 (ankyrin repeat domain 12)
- NETO1 (neuropilin and tolloid like 1)
- MAL2 (mal, T cell differentiation protein 2)
- MTMR11 (myotubularin related protein 11)
- ATG16L2 (autophagy related 16 like 2)
- NPEPPS (aminopeptidase puromycin sensitive)
- ZHX2 (zinc fingers and homeoboxes 2)
- FAM81A (family with sequence similarity 81 member A)
- GSR (glutathione-disulfide reductase)
- AK4 (adenylate kinase 4)
- BKGD (beta-keto-L-gulonate decarboxylase)
- NOP56 (NOP56 ribonucleoprotein)
- MKLN1 (muskelin 1)
- TOM1L2 (target of myb1 like 2 membrane trafficking protein)
- FRRS1 (ferric chelate reductase 1)
- RBBP8 (RB binding protein 8, endonuclease)
- GGCX (gamma-glutamyl carboxylase)
- DOP1B (DOP1 leucine zipper like protein B)
- SLC2A4 (solute carrier family 2 member 4)
- GM2A (ganglioside GM2 activator)
- NRP2 (neuropilin 2)
- PIK3C2B (phosphatidylinositol-4-phosphate 3-kinase catalytic subunit type 2 beta)
- RAB20 (RAB20, member RAS oncogene family)
- MACO1 (macoilin 1)
- DHRS9 (dehydrogenase/reductase 9)
- FOXJ2 (forkhead box J2)
- C6orf62 (chromosome 6 open reading frame 62)
- DIPK2A (divergent protein kinase domain 2A)
- MAP3K14 (mitogen-activated protein kinase kinase kinase 14)
- ORMDL3 (ORMDL sphingolipid biosynthesis regulator 3)
- CLEC12B (C-type lectin domain family 12 member B)
- LCE6A (late cornified envelope 6A)
- GNGT2 (G protein subunit gamma transducin 2)
- MLXIPL (MLX interacting protein like)
- L3HYPDH (trans-L-3-hydroxyproline dehydratase)
- PABPC4 (poly(A) binding protein cytoplasmic 4)
- CYP19A1 (cytochrome P450 family 19 subfamily A member 1)
- CDK18 (cyclin dependent kinase 18)
- NAMPT (nicotinamide phosphoribosyltransferase)
- SMPD3 (sphingomyelin phosphodiesterase 3)
- PIWIL4 (piwi like RNA-mediated gene silencing 4)
- PLA2G6 (phospholipase A2 group VI)
- ILF3 (interleukin enhancer binding factor 3)
- CERT1 (ceramide transporter 1)
- KLC2 (kinesin light chain 2)
- WEE1 (WEE1 G2 checkpoint kinase)
- CNDP2 (carnosine dipeptidase 2)
- NDUFAF4 (NADH:ubiquinone oxidoreductase complex assembly factor 4)
- ILF2 (interleukin enhancer binding factor 2)
- SLC6A5 (solute carrier family 6 member 5)
- PRNP (prion protein (Kanno blood group))
- MINDY2 (MINDY lysine 48 deubiquitinase 2)
- CRAT (carnitine O-acetyltransferase)
- DDN (dendrin)
- TTC17 (tetratricopeptide repeat domain 17)
- IPMK (inositol polyphosphate multikinase)
- SARAF (store-operated calcium entry associated regulatory factor)
- ADRA2C (adrenoceptor alpha 2C)
- SLC61A1 (solute carrier family 61 member 1)
- PRSS48 (serine protease 48)
- ZFAND5 (zinc finger AN1-type containing 5)
- EHHADH (enoyl-CoA hydratase and 3-hydroxyacyl CoA dehydrogenase)
- P2RY1 (purinergic receptor P2Y1)
- PTPRZ1 (protein tyrosine phosphatase receptor type Z1)
- TMEM135 (transmembrane protein 135)
- SLC52A2 (solute carrier family 52 member 2)
- CDS2 (CDP-diacylglycerol synthase 2)
- PGM2L1 (phosphoglucomutase 2 like 1)
- VPS37B (VPS37B subunit of ESCRT-I)
- SMARCA2 (SWI/SNF related BAF chromatin remodeling complex subunit ATPase 2)

Decreased expression (82):
- RAB11FIP4 (RAB11 family interacting protein 4)
- COL18A1 (collagen type XVIII alpha 1 chain)
- TMEFF2 (transmembrane protein with EGF like and two follistatin like domains 2)
- MOCS1 (molybdenum cofactor synthesis 1)
- SERPINF2 (serpin family F member 2)
- MAD2L2 (mitotic arrest deficient 2 like 2)
- SLC25A15 (solute carrier family 25 member 15)
- RBKS (ribokinase)
- ZFAND4 (zinc finger AN1-type containing 4)
- LONP2 (lon peptidase 2, peroxisomal)
- SLC1A2 (solute carrier family 1 member 2)
- CEP85L (centrosomal protein 85L)
- PRKG2 (protein kinase cGMP-dependent 2)
- DPY19L3 (dpy-19 like C-mannosyltransferase 3)
- KCNK10 (potassium two pore domain channel subfamily K member 10)
- PFKFB2 (6-phosphofructo-2-kinase/fructose-2,6-biphosphatase 2)
- HGSNAT (heparan-alpha-glucosaminide N-acetyltransferase)
- CYBC1 (cytochrome b-245 chaperone 1)
- KYNU (kynureninase)
- LRRFIP1 (LRR binding FLII interacting protein 1)
- RCBTB1 (RCC1 and BTB domain containing protein 1)
- C4orf17 (chromosome 4 open reading frame 17)
- C6 (complement C6)
- UPK1A (uroplakin 1A)
- ARHGEF9 (Cdc42 guanine nucleotide exchange factor 9)
- H1-6 (H1.6 linker histone, cluster member)
- MTNR1A (melatonin receptor 1A)
- TNFSF9 (TNF superfamily member 9)
- EPB41L4B (erythrocyte membrane protein band 4.1 like 4B)
- SLC4A4 (solute carrier family 4 member 4)
- SLC17A4 (solute carrier family 17 member 4)
- ANO5 (anoctamin 5)
- HAO1 (hydroxyacid oxidase 1)
- CDO1 (cysteine dioxygenase type 1)
- YOD1 (YOD1 deubiquitinase)
- TP53INP2 (tumor protein p53 inducible nuclear protein 2)
- DENND10 (DENN domain containing 10)
- KCNMB4 (potassium calcium-activated channel subfamily M regulatory beta subunit 4)
- AGXT (alanine--glyoxylate aminotransferase)
- DEPDC1 (DEP domain containing 1)
- JPH4 (junctophilin 4)
- KCNN2 (potassium calcium-activated channel subfamily N member 2)
- CELA1 (chymotrypsin like elastase 1)
- NXNL2 (nucleoredoxin like 2)
- PIGN (phosphatidylinositol glycan anchor biosynthesis class N)
- FAM222A (family with sequence similarity 222 member A)
- ARSG (arylsulfatase G)
- NOSTRIN (nitric oxide synthase trafficking)
- RBMS1 (RNA binding motif single stranded interacting protein 1)
- TMEM176A (transmembrane protein 176A)
- TMEM184C (transmembrane protein 184C)
- VWA8 (von Willebrand factor A domain containing 8)
- SLC25A21 (solute carrier family 25 member 21)
- APEX2 (apurinic/apyrimidinic endodeoxyribonuclease 2)
- CA1 (carbonic anhydrase 1)
- ATP4A (ATPase H+/K+ transporting subunit alpha)
- ALAS2 (5'-aminolevulinate synthase 2)
- TENM3 (teneurin transmembrane protein 3)
- C1orf116 (chromosome 1 open reading frame 116)
- ATOSA (atos homolog A)
- AP3M1 (adaptor related protein complex 3 subunit mu 1)
- LMTK1 (lemur tail kinase 1)
- INCA1 (inhibitor of CDK, cyclin A1 interacting protein 1)
- RNASE4 (ribonuclease A family member 4)
- PLBD1 (phospholipase B domain containing 1)
- TMC7 (transmembrane channel like 7)
- FERMT2 (FERM domain containing kindlin 2)
- SCAMP1 (secretory carrier membrane protein 1)
- GPLD1 (glycosylphosphatidylinositol specific phospholipase D1)
- ADRB3 (adrenoceptor beta 3)
- CRIPT (CXXC repeat containing interactor of PDZ3 domain)
- TFF3 (trefoil factor 3)
- HGFAC (HGF activator)
- SUSD4 (sushi domain containing 4)
- HLCS (holocarboxylase synthetase)
- CPOX (coproporphyrinogen oxidase)
- ADORA1 (adenosine A1 receptor)
- AP3B1 (adaptor related protein complex 3 subunit beta 1)
- PHYH (phytanoyl-CoA 2-hydroxylase)
- CDH9 (cadherin 9)
- LAMP2 (lysosome associated membrane protein 2)
- GABRB1 (gamma-aminobutyric acid type A receptor subunit beta1)
